Organism: Homo sapiens
Source: Enrichr library LINCS L1000 Chem Pert
Set type: genes differentially expressed after treatment with a drug or compound
Resource: https://clue.io/

Up-regulated or higher (173):
ABCA1, ABLIM1, ACTA2, ADD3, ADIRF, AGA, ALCAM, ALDH6A1, ANXA4, APOD, AQP1, ARL6IP5, ARMCX2, ATP10B, ATP1B1, BBOX1, BEX1, BEX4, BIK, BTBD3, BTG2, C14orf132, CADPS2, CAPN3, CCDC92,
CCND2, CCNG2, CD200, CDKN1C, CEACAM5, CEACAM6, CELF2, CFB, CFLAR, CLIC3, CLIP3, CNN1, COL21A1, CRYAB, CYBA, CYFIP2, DAPK1, DBI, DDB2, DEPTOR, DHCR24, DHRS1, DUSP1, DUSP10, EFNA1,
EGFL6, ELP1, ERBB2, ERBB3, FDXR, FGFR3, FLRT2, FOSB, FOXO4, FXYD3, GALC, GAS1, GATA6, GOLGA8H, GPC4, GSN, GSTA1, GSTA4, GSTP1, GUSBP3, H2AC6, H2BC5, HCFC1R1, HERC6, HMGN3,
HOOK2, ID4, IFI44L, IFI6, IFIT1, IFITM1, IRF9, ISG15, ITPRID2, JUN, KAZN, KRT15, LANCL1, LCN2, LRP10, LXN, MAF, MAGED1, MAGED2, MAP1B, MAPT, MARCKSL1, ME2, MEF2C, MEIS1,
MSRB2, MVP, MXI1, MYLK, MYO6, NDRG2, NDUFA2, NEFH, NIPSNAP1, NNT, NPC2, NRCAM, NSG1, NUPR1, OLFM4, OLFML2A, ORAI3, OSBPL9, PAN2, PBX1, PIK3C2B, PLAAT4, PLAGL1, PLXNB1, POLD4,
PPP1R3C, PRAF2, PTN, PYGL, RALGDS, RARRES2, RBP1, RETREG1, RNASE1, RPS4Y1, RRAD, SCAND1, SCCPDH, SCGB1A1, SCGB1D2, SCGB2A1, SECISBP2L, SELENOP, SH3BGRL, SLC11A2, SLC67A1, SMYD3, SOX2, SOX4, SPATA20,
SSPN, ST6GALNAC2, SULT1A1, SVIL, SYT11, SYT17, TAGLN, TAX1BP3, TCN1, TCTA, TDRD7, TMOD1, TNS1, TPGS2, TRIM2, TRIM22, TSPYL4, TST, UQCRQ, VASH1, VAT1, XIST, YPEL5

Down-regulated or lower (133):
- FABP5 (fatty acid binding protein 5)
- SORL1 (sortilin related receptor 1)
- KRT18 (keratin 18)
- PCOLCE2 (procollagen C-endopeptidase enhancer 2)
- ADAM9 (ADAM metallopeptidase domain 9)
- MYBL2 (MYB proto-oncogene like 2)
- TNFRSF11B (TNF receptor superfamily member 11b)
- DKC1 (dyskerin pseudouridine synthase 1)
- CEMIP2 (cell migration inducing hyaluronidase 2)
- TCL1A (TCL1 family AKT coactivator A)
- COL6A1 (collagen type VI alpha 1 chain)
- ACSL1 (acyl-CoA synthetase long chain family member 1)
- TACC1 (transforming acidic coiled-coil containing protein 1)
- SMCO4 (single-pass membrane protein with coiled-coil domains 4)
- TMPO (thymopoietin)
- HELLS (helicase, lymphoid specific)
- FN1 (fibronectin 1)
- MAFF (MAF bZIP transcription factor F)
- MCM10 (minichromosome maintenance 10 replication initiation factor)
- UPP1 (uridine phosphorylase 1)
- ATAD2 (ATPase family AAA domain containing 2)
- GTPBP4 (GTP binding protein 4)
- RRP1B (ribosomal RNA processing 1B)
- NUP62 (nucleoporin 62)
- CCNA2 (cyclin A2)
- IL1R2 (interleukin 1 receptor type 2)
- HJURP (Holliday junction recognition protein)
- DEK (DEK proto-oncogene)
- MAK16 (MAK16 homolog)
- PPIF (peptidylprolyl isomerase F)
- PAX5 (paired box 5)
- ELK3 (ETS transcription factor ELK3)
- DKK1 (dickkopf Wnt signaling pathway inhibitor 1)
- SLC39A8 (solute carrier family 39 member 8)
- MCM4 (minichromosome maintenance complex component 4)
- RAD51AP1 (RAD51 associated protein 1)
- TFRC (transferrin receptor)
- HSPA8 (heat shock protein family A (Hsp70) member 8)
- EIF1AX (eukaryotic translation initiation factor 1A X-linked)
- SERBP1 (SERPINE1 mRNA binding protein 1)
- PTX3 (pentraxin 3)
- PKN2 (protein kinase N2)
- TUBB2A (tubulin beta 2A class IIa)
- DUSP6 (dual specificity phosphatase 6)
- TMEM100 (transmembrane protein 100)
- ANP32E (acidic nuclear phosphoprotein 32 family member E)
- YRDC (yrdC N6-threonylcarbamoyltransferase domain containing)
- TRAC (T cell receptor alpha constant)
- UAP1 (UDP-N-acetylglucosamine pyrophosphorylase 1)
- GTSE1 (G2 and S-phase expressed 1)
- CEP55 (centrosomal protein 55)
- RFC2 (replication factor C subunit 2)
- CHEK1 (checkpoint kinase 1)
- BIRC5 (baculoviral IAP repeat containing 5)
- SNRPA1 (small nuclear ribonucleoprotein polypeptide A')
- SPC25 (SPC25 component of NDC80 kinetochore complex)
- ECT2 (epithelial cell transforming 2)
- MICB (MHC class I polypeptide-related sequence B)
- PAICS (phosphoribosylaminoimidazole carboxylase and phosphoribosylaminoimidazolesuccinocarboxamide synthase)
- IGHM (immunoglobulin heavy constant mu)
- UBE2C (ubiquitin conjugating enzyme E2 C)
- CD36 (CD36 molecule (CD36 blood group))
- APOBEC3B (apolipoprotein B mRNA editing enzyme catalytic subunit 3B)
- KCTD12 (potassium channel tetramerization domain containing 12)
- SPRY4 (sprouty RTK signaling antagonist 4)
- BPHL (biphenyl hydrolase like)
- ODC1 (ornithine decarboxylase 1)
- FKBP11 (FKBP prolyl isomerase 11)
- IER3 (immediate early response 3)
- NOP16 (NOP16 nucleolar protein)
- PRKACB (protein kinase cAMP-activated catalytic subunit beta)
- CDC25A (cell division cycle 25A)
- EFHD2 (EF-hand domain family member D2)
- HSPH1 (heat shock protein family H (Hsp110) member 1)
- RRS1 (regulator of ribosome synthesis 1)
- DBF4 (DBF4-CDC7 kinase regulatory subunit)
- MYBL1 (MYB proto-oncogene like 1)
- CYP1B1 (cytochrome P450 family 1 subfamily B member 1)
- CHORDC1 (cysteine and histidine rich domain containing 1)
- LRRFIP1 (LRR binding FLII interacting protein 1)
- SCML1 (Scm polycomb group protein like 1)
- NOP56 (NOP56 ribonucleoprotein)
- PALS2 (protein associated with LIN7 2, MAGUK p55 family member)
- MRTO4 (MRT4 homolog, ribosome maturation factor)
- PHLDA2 (pleckstrin homology like domain family A member 2)
- DSCC1 (DNA replication and sister chromatid cohesion 1)
- SLC20A1 (solute carrier family 20 member 1)
- TOP2A (DNA topoisomerase II alpha)
- DTL (denticleless E3 ubiquitin protein ligase adapter)
- FCN1 (ficolin 1)
- CCND1 (cyclin D1)
- PNP (purine nucleoside phosphorylase)
- GRWD1 (glutamate rich WD repeat containing 1)
- FEN1 (flap structure-specific endonuclease 1)
- CCDC86 (coiled-coil domain containing 86)
- RAD51 (RAD51 recombinase)
- ITGB5 (integrin subunit beta 5)
- SDC2 (syndecan 2)
- PBK (PDZ binding kinase)
- FANCI (FA complementation group I)
- PLAUR (plasminogen activator, urokinase receptor)
- BRCA1 (BRCA1 DNA repair associated)
- PHLDA1 (pleckstrin homology like domain family A member 1)
- HMGA2 (high mobility group AT-hook 2)
- SPRY2 (sprouty RTK signaling antagonist 2)
- CDK1 (cyclin dependent kinase 1)
- COTL1 (coactosin like F-actin binding protein 1)
- RFC3 (replication factor C subunit 3)
- CDC6 (cell division cycle 6)
- GINS2 (GINS complex subunit 2)
- TLR4 (toll like receptor 4)
- HSP90AA1 (heat shock protein 90 alpha family class A member 1)
- HSPD1 (heat shock protein family D (Hsp60) member 1)
- BAG3 (BAG cochaperone 3)
- FOSL1 (FOS like 1, AP-1 transcription factor subunit)
- SHCBP1 (SHC binding and spindle associated 1)
- POLR1G (RNA polymerase I subunit G)
- DUSP4 (dual specificity phosphatase 4)
- SOWAHC (sosondowah ankyrin repeat domain family member C)
- MELK (maternal embryonic leucine zipper kinase)
- PLK1 (polo like kinase 1)
- RRM2 (ribonucleotide reductase regulatory subunit M2)
- DSP (desmoplakin)
- ARHGDIA (Rho GDP dissociation inhibitor alpha)
- CENPN (centromere protein N)
- TRIP13 (thyroid hormone receptor interactor 13)
- MTHFD2 (methylenetetrahydrofolate dehydrogenase (NADP+ dependent) 2, methenyltetrahydrofolate cyclohydrolase)
- POLE2 (DNA polymerase epsilon 2, accessory subunit)
- MAD2L1 (mitotic arrest deficient 2 like 1)
- CA12 (carbonic anhydrase 12)
- CDCA4 (cell division cycle associated 4)
- SYNCRIP (synaptotagmin binding cytoplasmic RNA interacting protein)
- CCNE2 (cyclin E2)

Gene list: LJP008 A375 24H-PD-0325901-10
